Gene list: CPC014 PHH 24H-s1170-10.0
Species: Homo sapiens
Database: Enrichr library LINCS L1000 Chem Pert
Set type: genes differentially expressed after treatment with a drug or compound
Resource: https://clue.io/

Up-regulated or higher (19):
ALDH3B1, BAIAP2, BMP8B, BZW2, CD47, CELF2, CPNE6, CRBN, CYP2A7, EHD2, ERLIN2, FIS1, HCG4B, ITGAM, NPHP4, PIK3R3, QTGAL, THAP11, TRIM13

Down-regulated or lower (35):
ASRGL1 TMEM230 ADCY9 AP1M2 FGA SLC5A6 ENPP1 CACNA1I ATP2B1 CTNNA1 ATP6V1E1 MAP3K3 APMAP H2BC8 VIPAS39 GNAI3 HLA-DMA GAS2 FAM149B1 DDX19A CAPN10 AK2 CDC14B LINC01565 HLA-DRA
POP4 HTR3A MYO1F STAT5B CDC14A IPO7 CLN5 GNAS CCL18 PAGR1
